BRD-K12184916_NVP-BEZ235_BT20_3_h_0.04_um
Homo sapiens, Harmonizome dataset LINCS L1000 CMAP Signatures of Differentially Expressed Genes for Small Molecules

Set type: small molecule perturbation
Association: gene-small molecule associations by differential expression of gene following small molecule perturbation
Measurement: gene expression by L1000 assay

Increased expression (20):
1060P11.3, APLP2, ATF3, CCL4, CDKN1B, CHIC2, CLDN10, DSP, DUSP2, EGR1, GABARAPL1, GLUL, MAFF, MMP19, MPZL2, PIP, PLIN2, RGS1, TACSTD2, TNFSF10

Decreased expression (10):
MRPS2, ELP5, MT1F, KRT81, TFF1, SERPINE2, KLK10, TPBG, SERPINB9, NT5E
